Organism: Homo sapiens
Source: Harmonizome dataset Carcinogenome Chemical Perturbation Carcinogenicity Signatures
Set type: small molecule perturbation
Association: gene-small molecule perturbation associations by differential expression of gene following small molecule perturbation
Measurement: gene expression by L1000 assay

Increased expression (24):
AGL, ANO10, MEF2C, PEX11A, TIMP2, EAPP, UGDH, SNAP25, CERK, INSIG1, ABHD6, CXCR4, NEUROD6, GLRX, PCDHB11, NPTXR, MLLT11, SCGB2A2, SPTSSA, P4HTM, FCMR, SNCB, NSG2, TRIB3

Decreased expression (19):
- CCDC86 (coiled-coil domain containing 86)
- HACD3 (3-hydroxyacyl-CoA dehydratase 3)
- YME1L1 (YME1 like 1 ATPase)
- FAIM (Fas apoptotic inhibitory molecule)
- CD81 (CD81 molecule)
- RALGDS (ral guanine nucleotide dissociation stimulator)
- HMG20B (high mobility group 20B)
- PSMB8 (proteasome 20S subunit beta 8)
- HOXA5 (homeobox A5)
- DUSP14 (dual specificity phosphatase 14)
- THAP11 (THAP domain containing 11)
- IFRD2 (interferon related developmental regulator 2)
- CD58 (CD58 molecule)
- CIAPIN1 (cytokine induced apoptosis inhibitor 1)
- SLC6A14 (solute carrier family 6 member 14)
- RASSF1 (Ras association domain family member 1)
- ISOC1 (isochorismatase domain containing 1)
- VPS28 (VPS28 subunit of ESCRT-I)
- PLK2 (polo like kinase 2)

Set: CRCGN015_MCF10A.WT.HP_24H:E10
4,4'-methylene-bis(2-methyl?aniline) 100.97 um perturbation at 24 h in MCF10A.WT.HP (Carcinogenome)
